CPC006 SW620 6H-bms-754807-10.0
Homo sapiens, Enrichr library LINCS L1000 Chem Pert

Set type: genes differentially expressed after treatment with a drug or compound
Resource: https://clue.io/

Up-regulated or higher (60):
- ADH5 (alcohol dehydrogenase 5 (class III), chi polypeptide)
- EPOR (erythropoietin receptor)
- DUSP3 (dual specificity phosphatase 3)
- ATP6V0A1 (ATPase H+ transporting V0 subunit a1)
- TSKU (tsukushi, small leucine rich proteoglycan)
- AAMDC (adipogenesis associated Mth938 domain containing)
- IGF1R (insulin like growth factor 1 receptor)
- ARFGEF1 (ARF guanine nucleotide exchange factor 1)
- ITGA4 (integrin subunit alpha 4)
- CHRNA2 (cholinergic receptor nicotinic alpha 2 subunit)
- GRID2 (glutamate ionotropic receptor delta type subunit 2)
- DNAH9 (dynein axonemal heavy chain 9)
- CTNNAL1 (catenin alpha like 1)
- AOX1 (aldehyde oxidase 1)
- AGPAT5 (1-acylglycerol-3-phosphate O-acyltransferase 5)
- LIMCH1 (LIM and calponin homology domains 1)
- ASCL1 (achaete-scute family bHLH transcription factor 1)
- MAIP1 (matrix AAA peptidase interacting protein 1)
- ADD3 (adducin 3)
- TAX1BP1 (Tax1 binding protein 1)
- KCNK5 (potassium two pore domain channel subfamily K member 5)
- PGAM1 (phosphoglycerate mutase 1)
- DGAT1 (diacylglycerol O-acyltransferase 1)
- RAI14 (retinoic acid induced 14)
- EI24 (EI24 autophagy associated transmembrane protein)
- SNCA (synuclein alpha)
- ZWINT (ZW10 interacting kinetochore protein)
- C2CD5 (C2 calcium dependent domain containing 5)
- STX1A (syntaxin 1A)
- ASRGL1 (asparaginase and isoaspartyl peptidase 1)
- JUN (Jun proto-oncogene, AP-1 transcription factor subunit)
- WWOX (WW domain containing oxidoreductase)
- COL4A3 (collagen type IV alpha 3 chain)
- MRPS16 (mitochondrial ribosomal protein S16)
- DECR2 (2,4-dienoyl-CoA reductase 2)
- PLPBP (pyridoxal phosphate binding protein)
- CBLL1 (Cbl proto-oncogene like 1)
- MAB21L1 (mab-21 like 1)
- GJD2 (gap junction protein delta 2)
- EBP (EBP cholestenol delta-isomerase)
- RECK (reversion inducing cysteine rich protein with kazal motifs)
- DKFZP434A062 (uncharacterized LOC26102)
- CDC42BPA (CDC42 binding protein kinase alpha)
- PRG4 (proteoglycan 4)
- LDLRAP1 (low density lipoprotein receptor adaptor protein 1)
- PSMA7 (proteasome 20S subunit alpha 7)
- CDH3 (cadherin 3)
- FASTKD2 (FASTK mitochondrial RNA regulator 2)
- CALU (calumenin)
- DYNC2LI1 (dynein cytoplasmic 2 light intermediate chain 1)
- AP3S2 (adaptor related protein complex 3 subunit sigma 2)
- FLT1 (fms related receptor tyrosine kinase 1)
- PKP3 (plakophilin 3)
- PIN1 (peptidylprolyl cis/trans isomerase, NIMA-interacting 1)
- ANKRD49 (ankyrin repeat domain 49)
- RGS5 (regulator of G protein signaling 5)
- GAPDH (glyceraldehyde-3-phosphate dehydrogenase)
- ASB4 (ankyrin repeat and SOCS box containing 4)
- ABR (ABR activator of RhoGEF and GTPase)
- FZR1 (fizzy and cell division cycle 20 related 1)

Down-regulated or lower (29):
- ACSBG1 (acyl-CoA synthetase bubblegum family member 1)
- ADRB3 (adrenoceptor beta 3)
- AK2 (adenylate kinase 2)
- ANKRD12 (ankyrin repeat domain 12)
- ASPH (aspartate beta-hydroxylase)
- BMP3 (bone morphogenetic protein 3)
- BNC2 (basonuclin zinc finger protein 2)
- BUB1 (BUB1 mitotic checkpoint serine/threonine kinase)
- C11orf71 (chromosome 11 open reading frame 71)
- CD24 (CD24 molecule)
- CDC42EP4 (CDC42 effector protein 4)
- CDH10 (cadherin 10)
- CHRNG (cholinergic receptor nicotinic gamma subunit)
- CYP51A1 (cytochrome P450 family 51 subfamily A member 1)
- DNAJB5 (DnaJ heat shock protein family (Hsp40) member B5)
- ERG (ETS transcription factor ERG)
- FKBP4 (FKBP prolyl isomerase 4)
- FPGT (fucose-1-phosphate guanylyltransferase)
- FTCD (formimidoyltransferase cyclodeaminase)
- GP2 (glycoprotein 2)
- HCN2 (hyperpolarization activated cyclic nucleotide gated potassium and sodium channel 2)
- HLA-DMA (major histocompatibility complex, class II, DM alpha)
- IFT74 (intraflagellar transport 74)
- IGSF9B (immunoglobulin superfamily member 9B)
- KLHL21 (kelch like family member 21)
- MAPK13 (mitogen-activated protein kinase 13)
- NRF1 (nuclear respiratory factor 1)
- PRCP (prolylcarboxypeptidase)
- SH3BP5 (SH3 domain binding protein 5)
